BRD-A06276885_N-Benzylnaltrindole hydrochloride_HT29_6.0_h_10.0_um
Homo sapiens, Harmonizome dataset LINCS L1000 CMAP Signatures of Differentially Expressed Genes for Small Molecules

Set type: small molecule perturbation
Association: gene-small molecule associations by differential expression of gene following small molecule perturbation
Measurement: gene expression by L1000 assay

Increased expression (22):
INSIG1, CYP51A1, IDI1, HERPUD1, LDLR, FOLR1, SCD, DDIT4, KDM5D, FADS1, ALDH3A1, DHCR7, MSMO1, TCN1, 1060P11.3, GATM, HMGCS1, HMGCR, SQLE, DNAJB1, RPS11, DDX3Y

Decreased expression (16):
- CA2 (carbonic anhydrase 2)
- C1orf54 (chromosome 1 open reading frame 54)
- XIST (X inactive specific transcript)
- ZNF91 (zinc finger protein 91)
- CPE (carboxypeptidase E)
- CHI3L1 (chitinase 3 like 1)
- CD9 (CD9 molecule)
- ID4 (inhibitor of DNA binding 4)
- IL7R (interleukin 7 receptor)
- CHN1 (chimerin 1)
- CKB (creatine kinase B)
- SCGB2A1 (secretoglobin family 2A member 1)
- PPP2R5E (protein phosphatase 2 regulatory subunit B'epsilon)
- POSTN (periostin)
- ADIRF (adipogenesis regulatory factor)
- CRYAB (crystallin alpha B)
